# Elvitegravir

Organism: Homo sapiens
Source: Enrichr library LINCS L1000 Chem Pert Consensus Sigs
Set type: genes differentially expressed after treatment with a drug or compound
Resource: https://maayanlab.cloud/sigcom-lincs/#/Download

Up-regulated or higher (245):
ACTG2, ACTN1, ADGRL2, ADM, ADRB2, AGT, AHCYL1, ALCAM, ANPEP, APLP2, APOC1, APOC2, APOE, ARCN1, ARG2, ASCL1, ASNS, ATP8B4, AZGP1, B2M, BASP1, BMP4, BMP7, C3, CA2,
CAB39, CALML3, CAPN2, CCNB1, CCND2, CCT4, CD40, CDC20, CDC25B, CDH1, CDH3, CEACAM5, CEACAM6, CEP55, CFD, CHEK1, CHGB, CLDN7, CNN1, COG5, COG7, COXFA4L2, CPA3, CPB1, CRABP2,
CRYBG1, CSTA, CTSE, CXCL1, CXCL5, CXCL6, CXCL8, CYB5A, DAXX, DCLRE1C, DDIT4, DEFA5, DLST, DPP4, DSG3, DUOX2, E2F2, EDEM3, ELF5, ENC1, EPCAM, EPN2, ERH, F3, F5,
FABP7, FOXA1, FRY, FTL, GABRP, GALNT3, GALNT7, GCLM, GCNT1, GOLGA8H, GPX2, GRB10, GRIA2, GTPBP8, HEBP2, HK2, HOXB2, HSD11B1, HSP90AA1, HSPA5, HYOU1, IARS2, IFRD2, IGFBP2, IMPA2,
IRF6, ITGB7, ITM2A, JAG1, JUN, KCNE4, KLK11, KLK6, KRCC1, KRT14, KRT15, KRT16, KRT18, KRT19, KRT5, LASP1, LAT2, LDB3, LGALS1, LGR5, LIMA1, LMO4, LPCAT4, LRIG1, LSM5,
LTF, LY6D, LYZ, MALL, MAP3K5, MAP7, MAPK13, MCAM, MGP, MICAL2, MNAT1, MPO, MS4A3, MSH2, MSMB, MT1E, MT1G, MT1H, MT1HL1, MT2A, MTHFD2, MUC5AC, MYH11, NEFH, NOTCH1,
NQO1, NUCKS1, NUCLEOLIN, OAT, OLFM4, PARP2, PCNA, PCSK1, PCSK5, PFKP, PGAM1, PGC, PHGDH, PHLDA1, PI3, PIP, PLK2, PLXND1, PRDX2, PRG2, PRKCH, PRSS1, PRTN3, PSAT1, PSMA2,
PSME2, PTPRN2, RAD23B, RALB, RBMS1, RBP1, REG1A, REG3A, REXO2, RNASE2, RNF128, RPL11, RPL13, RPL26, RPL35, RPS5, RRBP1, S100A14, S100A7, S100A8, SCGB2A2, SCN3A, SEC24D, SELL, SEPHS1,
SERPINB2, SERPINB3, SERPINB4, SERPINB5, SET, SFRP1, SH3YL1, SIRPA, SLC6A14, SMC2, SMURF2, SNAP25, SNRPB, SOBP, SOX9, SPINT2, SPP1, SPRR1B, SPRR3, SRPRA, ST14, STATH, STEAP1, STOML2, SVIL,
TACSTD2, TAGLN, TARP, TCN1, TFF1, TFF3, TGFBR3, TM4SF1, TRAPPC3, TUBB2A, TYMS, UGP2, VOPP1, VSNL1, WFDC2, XBP1, XPOT, YWHAQ, ZDHHC11, ZFP36L2

Down-regulated or lower (243):
TMSB15A, EIF2S3, IL1B, FLRT3, QPRT, SHC1, ADGRA3, SDC3, FPR3, LRRC15, TFPI2, NCOA2, YTHDC1, HLA-DPB1, GRAMD2B, CSF1R, CASP2, DHDDS, MAGEA3, LAMB1, CD14, LAP3, CD52, SEMA3C, PLEC,
PFKL, GRINA, SLC26A3, CDO1, HSD17B2, ST3GAL5, OAS3, LRRC1, SRGN, MFAP3L, SRC, ABCG1, VPS37B, UPK1B, EMP3, SLC4A2, SIK1, DAPK1, IFI35, DAB2, FXYD2, KLF9, CIAO3, EZR, DDA1,
RARRES2, COLEC12, PFKFB3, AVPI1, CYBB, LY6E, FOXO4, CTSA, SEPHS2, EVI2A, RAPGEF2, PDZD2, PRKCQ, LIMS1, FST, ACADM, FGB, PBLD, C5AR1, FGL2, SLC38A1, RGL1, PLXNB2, LGALS3BP, CLEC7A,
JADE2, PTP4A3, ID3, CNPY3, OGDHL, OLFML3, SLC26A2, TMT1A, PLA1A, PRAME, C1QA, MGLL, PMVK, SERTAD3, SDC2, NADK, CYFIP2, PCSK6, PCOLCE, GSTM3, SH3TC1, GRB14, TLR4, PDE2A, CP,
MCOLN1, OLFM1, THBS1, TUFT1, TUBB2B, HPGD, PBXIP1, IFIH1, SCUBE2, TPBG, SH3BGRL, RNASET2, MOXD1, ST6GALNAC2, HSPB8, SMAD3, COL5A1, HCK, FZD1, PLAAT3, EPHB2, PPARGC1A, ZFPM2, TGFB1, GJA1,
FAM13A, OBSL1, LGR4, KLF10, RAB9A, HSPA2, GNAI1, CPM, ULK1, WDR13, ZC2HC1A, C1QB, PPP1R13B, BEX3, GOLIM4, MX2, SLC3A1, IFIT3, XAF1, MLLT3, RPS4Y1, AKAP8L, SPG21, MAFB, ISG15,
TMEM164, RAB8A, COL4A3, SLC25A1, NAPA, HMGCS1, CXCL10, DKK1, MEF2C, IFI44L, TNS3, IFI6, BLNK, INHBB, SAMSN1, GPNMB, NEDD9, YPEL5, GHR, CD163, DNAJB6, KLHDC3, MN1, LDHB, PNKP,
HSPA1A, EGR3, SLIT2, CREB1, SLC1A1, GPR137B, HAL, CLEC2B, GRB7, GBP2, ARPP19, CSRP2, TPST2, IRF7, CD9, TIMP2, MX1, IFIT2, THBS2, IFI44, LIMCH1, BTG1, COPZ2, NR4A2, CIT,
TLN1, PXMP2, AKAP9, REEP1, GPRC5B, MFAP2, SESN1, MAGEA6, FOXD1, PRKCSH, DBN1, BICC1, TYROBP, RAB40B, LACTB2, CHIC2, TWIST1, TIMP3, IRF9, ADGRE5, OPN3, FBN2, SQLE, FADS1, DNASE1L3,
ZNF217, GPM6B, PCK1, AP1S2, EGR2, OAS1, SGCE, LTBP3, DUSP2, JMJD6, ABCC4, IFIT1, GATM, AHNAK2, RSAD2, CDA, NFKBIE, ZNF331
